Fostamatinib (disodium hexahydrate)_RPMI-7951
Homo sapiens, Harmonizome dataset Tahoe Therapeutics Tahoe 100M Perturbation Atlas

Fostamatinib (disodium hexahydrate) perturbation in RPMI-7951 cell line (Tahoe Therapeutics)

Set type: drug perturbation
Association: gene-drug perturbation associations by differential expression of gene following drug perturbation
Measurement: gene expression by RNA-seq

Increased expression (100):
- STC1 (stanniocalcin 1)
- VIM (vimentin)
- NDRG1 (N-myc downstream regulated 1)
- TIMP3 (TIMP metallopeptidase inhibitor 3)
- B2M (beta-2-microglobulin)
- PLOD2 (procollagen-lysine,2-oxoglutarate 5-dioxygenase 2)
- MT2A (metallothionein 2A)
- P4HA1 (prolyl 4-hydroxylase subunit alpha 1)
- GBE1 (1,4-alpha-glucan branching enzyme 1)
- SPARC (secreted protein acidic and cysteine rich)
- FAM13A (family with sequence similarity 13 member A)
- COL1A2 (collagen type I alpha 2 chain)
- PTMA (prothymosin alpha)
- ZNF292 (zinc finger protein 292)
- UBA6 (ubiquitin like modifier activating enzyme 6)
- CD109 (CD109 molecule)
- PGK1 (phosphoglycerate kinase 1)
- NAMPT (nicotinamide phosphoribosyltransferase)
- HSP90B1 (heat shock protein 90 beta family member 1)
- ESYT2 (extended synaptotagmin 2)
- DDIT4 (DNA damage inducible transcript 4)
- POTEF (POTE ankyrin domain family member F)
- FNDC3B (fibronectin type III domain containing 3B)
- MMP12 (matrix metallopeptidase 12)
- BNIP3L (BCL2 interacting protein 3 like)
- ENO1 (enolase 1)
- RBPJ (recombination signal binding protein for immunoglobulin kappa J region)
- HSP90AB1 (heat shock protein 90 alpha family class B member 1)
- HIF1A (hypoxia inducible factor 1 subunit alpha)
- GOLGA4 (golgin A4)
- TOP2A (DNA topoisomerase II alpha)
- HSP90AA1 (heat shock protein 90 alpha family class A member 1)
- SETD5 (SET domain containing 5)
- ERO1A (endoplasmic reticulum oxidoreductase 1 alpha)
- SERPINE1 (serpin family E member 1)
- VEGFA (vascular endothelial growth factor A)
- MEF2A (myocyte enhancer factor 2A)
- INSIG2 (insulin induced gene 2)
- MSN (moesin)
- XPO1 (exportin 1)
- NUCKS1 (nuclear casein kinase and cyclin dependent kinase substrate 1)
- NGLY1 (N-glycanase 1)
- RNF24 (ring finger protein 24)
- KCNMA1 (potassium calcium-activated channel subfamily M alpha 1)
- CLIP4 (CAP-Gly domain containing linker protein family member 4)
- YWHAQ (tyrosine 3-monooxygenase/tryptophan 5-monooxygenase activation protein theta)
- PFKP (phosphofructokinase, platelet)
- PABPC1 (poly(A) binding protein cytoplasmic 1)
- P4HB (prolyl 4-hydroxylase subunit beta)
- FBXO32 (F-box protein 32)
- PFKFB4 (6-phosphofructo-2-kinase/fructose-2,6-biphosphatase 4)
- INHBA (inhibin subunit beta A)
- AKAP12 (A-kinase anchoring protein 12)
- ZMYND8 (zinc finger MYND-type containing 8)
- UGCG (UDP-glucose ceramide glucosyltransferase)
- UBR5 (ubiquitin protein ligase E3 component n-recognin 5)
- PDK3 (pyruvate dehydrogenase kinase 3)
- FAM162A (family with sequence similarity 162 member A)
- ZFP36L1 (ZFP36 like 1 zinc finger CCCH-type)
- TRIO (trio Rho guanine nucleotide exchange factor)
- ZNF395 (zinc finger protein 395)
- FOSL1 (FOS like 1, AP-1 transcription factor subunit)
- SRP54 (signal recognition particle 54)
- SMC4 (structural maintenance of chromosomes 4)
- NPM1 (nucleophosmin 1)
- MAP2K1 (mitogen-activated protein kinase kinase 1)
- STAT1 (signal transducer and activator of transcription 1)
- YEATS2 (YEATS domain containing 2)
- EGLN1 (egl-9 family hypoxia inducible factor 1)
- CDK19 (cyclin dependent kinase 19)
- HILPDA (hypoxia inducible lipid droplet associated)
- TPM1 (tropomyosin 1)
- SKAP2 (src kinase associated phosphoprotein 2)
- ATP13A3 (ATPase 13A3)
- ZNF148 (zinc finger protein 148)
- MYH9 (myosin heavy chain 9)
- EYA1 (EYA transcriptional coactivator and phosphatase 1)
- TMF1 (TATA element modulatory factor 1)
- SEPTIN7 (septin 7)
- TGM2 (transglutaminase 2)
- SYNCRIP (synaptotagmin binding cytoplasmic RNA interacting protein)
- RAB8B (RAB8B, member RAS oncogene family)
- PPP2R2A (protein phosphatase 2 regulatory subunit Balpha)
- CXCL8 (C-X-C motif chemokine ligand 8)
- PLAUR (plasminogen activator, urokinase receptor)
- MYO1B (myosin IB)
- PKM (pyruvate kinase M1/2)
- TGFBI (transforming growth factor beta induced)
- PNISR (PNN interacting serine and arginine rich protein)
- NAP1L1 (nucleosome assembly protein 1 like 1)
- PCBP2 (poly(rC) binding protein 2)
- RNF145 (ring finger protein 145)
- ELL2 (elongation factor for RNA polymerase II 2)
- BNIP3 (BCL2 interacting protein 3)
- PDIA6 (protein disulfide isomerase family A member 6)
- DOCK7 (dedicator of cytokinesis 7)
- ARRDC3 (arrestin domain containing 3)
- ANKRD12 (ankyrin repeat domain 12)
- MTSS1 (MTSS I-BAR domain containing 1)
- MCTP2 (multiple C2 and transmembrane domain containing 2)

Decreased expression (100):
FN1, EXT1, FRMD4A, VCL, PALM2AKAP2, EGR1, HPCAL1, CD44, NPAS2, RAB7A, LOC112694756, TNNC1, ARIH1, ZSWIM6, FBXO11, HLA-B, PDLIM5, WWTR1, GLIS3, RABGEF1, INTS6, ZEB1, COL5A3, RALY, HMGA2,
NF1, PTPRG, GNB1, ACTN1, PITPNC1, SVIL, TFPI2, BIRC6, ABL2, SMAD3, COL4A2, GAPDH, ERBIN, CCDC138, SHISA5, MICAL2, PAX3, TOP1, PHLDA1, HDLBP, PHF14, ZNF644, HSPA5, SENP5, AGO3,
GOLGB1, TRIP12, IQGAP1, CDK13, RASSF8, ARF1, LARP4B, SLIT2, FTL, NFE2L2, RSU1, LOC102724023, ATG7, FAM20C, NCOA7, IQCJ-SCHIP1, CRK, SETX, RAB2A, BPTF, KPNA4, SOD2, FHL2, MAP1B, HLA-C,
ZFAND3, ANKHD1, COL6A2, AOPEP, EIF3H, PCBP3, ICAM1, GOLGA3, SCFD2, MON2, NABP1, HERC4, SLC30A7, GPATCH2L, RASA3, ASH1L, NFATC2, SPRED2, CCDC102B, HIVEP2, AHRR, COMMD10, KYNU, BRIP1, AEBP2
